# BRD-K16879434

Organism: Homo sapiens
Source: Harmonizome dataset LINCS L1000 CMAP Chemical Perturbation Consensus Signatures
Set type: small molecule perturbation
Association: gene-small molecule associations by differential expression of gene following small molecule perturbation
Measurement: gene expression by L1000 assay

Increased expression (166):
NUP54, PSRC1, TCEAL1, FPGS, USP14, NIP7, WSCD2, FPGT, WSB1, CDKN2AIP, FGF5, PDSS2, TRIAP1, CUL5, PPP1CB, GREM2, PCDHGA10, MAD2L1, SAMSN1, SIRT5, CCDC90B, TMEM106B, AKIP1, RFC4, RYK,
KRT24, PRR16, MMACHC, MYL12B, GABRA1, LSM6, TIA1, FGF7, THAP12, NDUFB5, AIMP1, DNAAF2, MTPAP, TMEM223, C1D, BCKDHB, NIF3L1, MAIP1, MACROD1, IGFBP7, DPY19L4, SNRPD1, MTMR6, EXOSC2, DDX47,
LIN7C, BANF1, NSL1, DEK, FADD, TRMT61B, LYRM4, MRPL48, SNRPG, AZF1, TIPRL, TMEM260, APIP, MRPL2, TAGLN, LATS1, MRPL9, OSGEPL1, MNAT1, FASTKD3, LYRM2, HMGXB4, ERO1A, MAK16, TFAM,
DCK, KCNC4, MRPS28, NUDT15, COMMD8, ITGA8, NXT1, HMGN4, CSTA, KRAS, LRRC40, ATF1, CDC7, HNMT, MIS18A, NAA15, ALDH1L1, PIBF1, FGGY, KLF5, PROX1, BRIX1, CKS1B, SLC27A5, ACTG2,
ERH, HBB, ATRAID, BOLA1, ELP4, ANAPC10, LEPR, ITGA1, SNRPN, RPA3, TMX1, PSMC6, NDRG2, CIAO2B, PHACTR2, G0S2, GNG10, MPG, RSRC1, F2RL3, TMEM126B, LYPLA1, SPIN1, MRPS27, GTPBP8,
ANGPT1, TRIM31, PSG5, DNAJC24, HEMK2, NME6, AP5M1, AKR1C4, MASP2, AASDHPPT, BAALC, PUS7L, FMO3, KCNJ3, KRTAP1-1, DIMT1, NTF3, HNF4A, HMGB2, HAUS4, CD58, EVI2A, NREP, SNRPE, RNASEH2B,
RRAGB, AHR, SOCS5, FPR1, NDUFAF4, CFHR4, HPR, COPS4, UMPS, PKD1L1-AS1, UTP25, SH2D4A, METTL8, COX7A1, ECT2, APEX2

Decreased expression (178):
IQGAP1 WNK1 DYNC1H1 BAG3 UBAP2 PRDX6 DDX27 TRIP12 AFF1 SEC31A EPRS1 HYOU1 FOXJ3 GNRH1 ATF7IP2 COPG1 EFNA1 KLHL18 MCM3AP SH3GL3 AOC2 ABHD4 ORC1 HDLBP BAMBI
IK KIF13B MKNK2 AACS RACK1 PAIP2B RNF10 HLA-F HSPA6 FARP2 MAST3 NRDC CS TTC21B MAN2B2 CTNNBL1 ISG20 TMEM164 GREB1 GLA HLA-G VCP CLTB SND1 HLA-B
AGPAT4 GJC1 HLA-C ZNF609 ATG13 ZBTB39 TESK2 ARHGAP17 PI4K2A RAPGEF2 EEIG1 PDXDC1 SEMA4A KCNAB2 CRY2 OSBP GCC1 ACAA1 UBR4 ZNF473 PITRM1 SLC26A6 ZC3HAV1 ENDOU MBOAT7
HECA ADIPOR2 GYG2 RALGPS1 ZNF211 P4HB ZRSR2 IL13RA1 ZNF304 ACVR1B PSMD1 IL2RG XBP1 PMEL HSPH1 SCTR DNAJB1 ARHGAP32 PITPNA KIAA0513 HSPA1L MRTFA NPIPA1 ADGRG1 TAP1
FGD6 USP9X CNOT1 LTA4H SH3BP5 SLC1A4 FYCO1 ADAR GPC4 KLHL21 LRRC59 HLA-E SNRK HNRNPA1 HMOX1 SIK1 SMARCC1 AHSA1 KLHL25 LRPAP1 CLN3 PCNT MEF2A SLC7A1 NELL2
LY9 P4HA2 FAM53C HSP90B1 CTRL CCT3 IL10RA HK1 RBBP6 DUSP14 TRIM26 FAM117A OGA KDM2A ATF4 BACH2 JAK1 ACOT7 EIF5B RUFY2 DIAPH1 NT5DC3 GORASP2 PLEKHM1 ARID3B
PTPN1 PRKD2 TPH1 SPTLC2 SOD1 UPF2 NXF1 TOP1 MIEF1 DUSP8 WHRN CRYBG1 NEDD9 ZFC3H1 PDCD4 TCP1 BCL9 CHCHD7 HSP90AB1 PROSER1 RALGAPB DHX57 SEC61A2 SPATA2 NCK2
AIFM1 LSR PTTG1IP
